CPC009 HEPG2 6H-5-nonyloxytryptamine-10.0
Homo sapiens, Enrichr library LINCS L1000 Chem Pert

Set type: genes differentially expressed after treatment with a drug or compound
Resource: https://clue.io/

Up-regulated or higher (85):
AAK1 AASS ABCD3 ABI2 ACO2 ADAMTS7 ADCY9 ADH5 AMIGO2 ANKRD10 AOX1 ARHGAP35 ARHGEF18 ARID4B ARID5B ATP2A3 ATP6V0C ATP6V0E1 BRD3OS C11orf71 C5 CALU CAPN10 CBLL1 CCDC59
CCKBR CCL25 CEP104 CLCN7 CLPX COCH COLEC12 COLQ CRBN CREB1 CREM CRYGB DDB2 DSG2 EBP EHD2 EHD3 FBXL12 GTF2H2B HCCS HIGD1B HIGD2A HOMER2 ICAM2 INO80B
IPO9 ITPR1 ITSN2 JUN KLHL9 LGI1 LOXL1 MARK1 MMP11 MTMR2 NOX4 NPHP4 NRSN2 NUP62 PCGF2 PNP PRCP PTPRF RAD50 RETSAT SASH3 SIGLEC7 SMYD3 SORBS3 SYDE1
TAF1A TAX1BP1 TGS1 TRAPPC3 UBQLN2 UCP3 VAPB XPNPEP1 ZSCAN5A ZWILCH

Down-regulated or lower (57):
ADAM3A ADSS2 APC2 APPBP2 AQP1 ARHGAP25 ARHGAP35 ASMT ATP5PO ATXN2L ATXN7L1 BBS4 BCL7A C2 CA4 CARMIL1 CCL5 CD47 CEP85 CIB2 COMT CTBS CTSD DHRS2 DLG1
DSCR4 EED EHMT1 EID1 ERAL1 FAM149B1 FGFR2 FKBP14 GP2 GPX1 HDAC6 HLA-DMA HOXD10 IMPG1 KLF3-AS1 LINC01565 LRRC15 NRP1 PBX1 PDE4DIP PMEPA1 PSMG1 PTK2B RETREG2 REX1BD
RNMT SH3BP5 SMAD3 SPDL1 TJP1 WNT7A WSB2
